Gene list: Medroxyprogesterone acetate_HOP62
Species: Homo sapiens
Database: Harmonizome dataset Tahoe Therapeutics Tahoe 100M Perturbation Atlas
Description: Medroxyprogesterone acetate perturbation in HOP62 cell line (Tahoe Therapeutics)
Set type: drug perturbation
Association: gene-drug perturbation associations by differential expression of gene following drug perturbation
Measurement: gene expression by RNA-seq

Increased expression (100):
- SERPINE1 (serpin family E member 1)
- GAPDH (glyceraldehyde-3-phosphate dehydrogenase)
- FN1 (fibronectin 1)
- CD44 (CD44 molecule (IN blood group))
- HSP90AA1 (heat shock protein 90 alpha family class A member 1)
- PKM (pyruvate kinase M1/2)
- LDHA (lactate dehydrogenase A)
- ITGA3 (integrin subunit alpha 3)
- RRM2 (ribonucleotide reductase regulatory subunit M2)
- EEF1G (eukaryotic translation elongation factor 1 gamma)
- TGFBI (transforming growth factor beta induced)
- PGK1 (phosphoglycerate kinase 1)
- FLNA (filamin A)
- MAP4K4 (mitogen-activated protein kinase kinase kinase kinase 4)
- POTEF (POTE ankyrin domain family member F)
- MYH9 (myosin heavy chain 9)
- COL6A1 (collagen type VI alpha 1 chain)
- PDIA3 (protein disulfide isomerase family A member 3)
- UACA (uveal autoantigen with coiled-coil domains and ankyrin repeats)
- SMAD3 (SMAD family member 3)
- COL6A3 (collagen type VI alpha 3 chain)
- NRP1 (neuropilin 1)
- CENPF (centromere protein F)
- TOP2A (DNA topoisomerase II alpha)
- MPRIP (myosin phosphatase Rho interacting protein)
- ACTG1 (actin gamma 1)
- HMGA1 (high mobility group AT-hook 1)
- SMC4 (structural maintenance of chromosomes 4)
- WWOX (WW domain containing oxidoreductase)
- PRKDC (protein kinase, DNA-activated, catalytic subunit)
- DCBLD2 (discoidin, CUB and LCCL domain containing 2)
- ANKRD28 (ankyrin repeat domain 28)
- ZBTB38 (zinc finger and BTB domain containing 38)
- PHLDA1 (pleckstrin homology like domain family A member 1)
- B2M (beta-2-microglobulin)
- ITGA2 (integrin subunit alpha 2)
- CD59 (CD59 molecule (CD59 blood group))
- AXL (AXL receptor tyrosine kinase)
- ENO1 (enolase 1)
- EEF2 (eukaryotic translation elongation factor 2)
- GRAMD1B (GRAM domain containing 1B)
- ACTN4 (actinin alpha 4)
- EIF4G2 (eukaryotic translation initiation factor 4 gamma 2)
- PABPC1 (poly(A) binding protein cytoplasmic 1)
- PPFIBP1 (PPFIB scaffold protein 1)
- MAP1B (microtubule associated protein 1B)
- DEK (DEK proto-oncogene)
- ASAP1 (ArfGAP with SH3 domain, ankyrin repeat and PH domain 1)
- SH3KBP1 (SH3 domain containing kinase binding protein 1)
- KPNA4 (karyopherin subunit alpha 4)
- ASAP2 (ArfGAP with SH3 domain, ankyrin repeat and PH domain 2)
- TGM2 (transglutaminase 2)
- TUBB4B (tubulin beta 4B class IVb)
- PODXL (podocalyxin like)
- VDAC1 (voltage dependent anion channel 1)
- TUBB (tubulin beta class I)
- RFX8 (regulatory factor X8)
- SPIDR (scaffold protein involved in DNA repair)
- HELLS (helicase, lymphoid specific)
- ANXA2 (annexin A2)
- PLAUR (plasminogen activator, urokinase receptor)
- TUBA1B (tubulin alpha 1b)
- CDCP1 (CUB domain containing protein 1)
- APLP2 (amyloid beta precursor like protein 2)
- KIAA1549L (KIAA1549 like)
- AGRN (agrin)
- SFTPA2 (surfactant protein A2)
- LOXL2 (lysyl oxidase like 2)
- DST (dystonin)
- EPAS1 (endothelial PAS domain protein 1)
- VEGFC (vascular endothelial growth factor C)
- DNMBP (dynamin binding protein)
- PLOD1 (procollagen-lysine,2-oxoglutarate 5-dioxygenase 1)
- SYNE2 (spectrin repeat containing nuclear envelope protein 2)
- ITPR3 (inositol 1,4,5-trisphosphate receptor type 3)
- BICD1 (BICD cargo adaptor 1)
- DIAPH3 (diaphanous related formin 3)
- TXNRD1 (thioredoxin reductase 1)
- HP1BP3 (heterochromatin protein 1 binding protein 3)
- CRIM1 (cysteine rich transmembrane BMP regulator 1)
- ATP2B4 (ATPase plasma membrane Ca2+ transporting 4)
- BIRC3 (baculoviral IAP repeat containing 3)
- MYL12A (myosin light chain 12A)
- MICAL2 (microtubule associated monooxygenase, calponin and LIM domain containing 2)
- TXNIP (thioredoxin interacting protein)
- NUCKS1 (nuclear casein kinase and cyclin dependent kinase substrate 1)
- KIF11 (kinesin family member 11)
- KLF10 (KLF transcription factor 10)
- MBNL1 (muscleblind like splicing regulator 1)
- MSN (moesin)
- CSNK1D (casein kinase 1 delta)
- RPS20 (ribosomal protein S20)
- CHD4 (chromodomain helicase DNA binding protein 4)
- TPI1 (triosephosphate isomerase 1)
- IQGAP3 (IQ motif containing GTPase activating protein 3)
- RBBP7 (RB binding protein 7, chromatin remodeling factor)
- MRC2 (mannose receptor C-type 2)
- CEP112 (centrosomal protein 112)
- HSPD1 (heat shock protein family D (Hsp60) member 1)
- NT5E (5'-nucleotidase ecto)

Decreased expression (100):
- VIM (vimentin)
- TMSB10 (thymosin beta 10)
- CDH13 (cadherin 13)
- KCNMA1 (potassium calcium-activated channel subfamily M alpha 1)
- MT2A (metallothionein 2A)
- ASPH (aspartate beta-hydroxylase)
- EXT1 (exostosin glycosyltransferase 1)
- HSPA5 (heat shock protein family A (Hsp70) member 5)
- COL5A1 (collagen type V alpha 1 chain)
- MT1E (metallothionein 1E)
- LOX (lysyl oxidase)
- AHNAK (AHNAK nucleoprotein)
- ERRFI1 (ERBB receptor feedback inhibitor 1)
- EGR1 (early growth response 1)
- SIPA1L3 (signal induced proliferation associated 1 like 3)
- PTMA (prothymosin alpha)
- CXCL8 (C-X-C motif chemokine ligand 8)
- VCL (vinculin)
- RAI14 (retinoic acid induced 14)
- APBB2 (amyloid beta precursor protein binding family B member 2)
- IGF2 (insulin like growth factor 2)
- MAML3 (mastermind like transcriptional coactivator 3)
- JARID2 (jumonji and AT-rich interaction domain containing 2)
- MT1X (metallothionein 1X)
- AGAP1 (ArfGAP with GTPase domain, ankyrin repeat and PH domain 1)
- HSP90B1 (heat shock protein 90 beta family member 1)
- CLMP (CXADR like cell adhesion molecule)
- CANX (calnexin)
- TPT1 (tumor protein, translationally-controlled 1)
- SEC31A (SEC31 homolog A, COPII component)
- AFF3 (ALF transcription elongation factor 3)
- LAMB3 (laminin subunit beta 3)
- DTNA (dystrobrevin alpha)
- PDE10A (phosphodiesterase 10A)
- BCAT1 (branched chain amino acid transaminase 1)
- GRB10 (growth factor receptor bound protein 10)
- RRBP1 (ribosome binding protein 1)
- ZFAND3 (zinc finger AN1-type containing 3)
- HDLBP (high density lipoprotein binding protein)
- SDK1 (sidekick cell adhesion molecule 1)
- RABGEF1 (RAB guanine nucleotide exchange factor 1)
- ANKRD11 (ankyrin repeat domain 11)
- P4HA1 (prolyl 4-hydroxylase subunit alpha 1)
- PCBP3 (poly(rC) binding protein 3)
- INHBA (inhibin subunit beta A)
- P4HA2 (prolyl 4-hydroxylase subunit alpha 2)
- PRELID2 (PRELI domain containing 2)
- ELL2 (elongation factor for RNA polymerase II 2)
- TAS2R14 (taste 2 receptor member 14)
- GBE1 (1,4-alpha-glucan branching enzyme 1)
- SEC24D (SEC24 homolog D, COPII component)
- MAP4 (microtubule associated protein 4)
- GNB1 (G protein subunit beta 1)
- HM13 (histocompatibility minor 13)
- OGA (O-GlcNAcase)
- GFPT1 (glutamine--fructose-6-phosphate transaminase 1)
- IGFBP3 (insulin like growth factor binding protein 3)
- BMPR2 (bone morphogenetic protein receptor type 2)
- NDRG1 (N-myc downstream regulated 1)
- NAV1 (neuron navigator 1)
- TMEM165 (transmembrane protein 165)
- SUPT3H (SPT3 homolog, SAGA and STAGA complex component)
- RERE (arginine-glutamic acid dipeptide repeats)
- LIMCH1 (LIM and calponin homology domains 1)
- BTG1 (BTG anti-proliferation factor 1)
- RAB1A (RAB1A, member RAS oncogene family)
- IL1RAPL1 (interleukin 1 receptor accessory protein like 1)
- TTC3 (tetratricopeptide repeat domain 3)
- HMGA2 (high mobility group AT-hook 2)
- EIF1 (eukaryotic translation initiation factor 1)
- LIMS1 (LIM zinc finger domain containing 1)
- RAP1B (RAP1B, member of RAS oncogene family)
- JMJD1C (jumonji domain containing 1C)
- IER3 (immediate early response 3)
- IGF1R (insulin like growth factor 1 receptor)
- RPL31 (ribosomal protein L31)
- RPS24 (ribosomal protein S24)
- RASSF8 (Ras association domain family member 8)
- GLG1 (golgi glycoprotein 1)
- FRMD4A (FERM domain containing 4A)
- CALU (calumenin)
- FMN1 (formin 1)
- MMP12 (matrix metallopeptidase 12)
- BIRC6 (baculoviral IAP repeat containing 6)
- RBMS3 (RNA binding motif single stranded interacting protein 3)
- CUX1 (cut like homeobox 1)
- NABP1 (nucleic acid binding protein 1)
- NPM1 (nucleophosmin 1)
- TMEM263 (transmembrane protein 263)
- ERC1 (ELKS/RAB6-interacting/CAST family member 1)
- GOLGA4 (golgin A4)
- ADARB1 (adenosine deaminase RNA specific B1)
- RPL12 (ribosomal protein L12)
- ITPR2 (inositol 1,4,5-trisphosphate receptor type 2)
- IL11 (interleukin 11)
- RASA3 (RAS p21 protein activator 3)
- HERC4 (HECT and RLD domain containing E3 ubiquitin protein ligase 4)
- ITPR1 (inositol 1,4,5-trisphosphate receptor type 1)
- PAG1 (phosphoprotein membrane anchor with glycosphingolipid microdomains 1)
- BTBD9 (BTB domain containing 9)
